SCARNA13 OE human GSE50002 sample 1643
Homo sapiens, Enrichr library Gene Perturbations from GEO

Study: GSE50002
Set type: genes differentially expressed after knockdown, knockout, mutation or overexpression of the named gene
Resource: http://www.ncbi.nlm.nih.gov/geo/

Up-regulated or higher (304):
1110059G10RIK, 1700018A04RIK, 1700030F18RIK, 2010002M12RIK, 2010204K13RIK, 2310007B03RIK, 4930433I11RIK, 4930453N24RIK, 4930486L24RIK, AA986860, AB010352, ABCA1, ABHD12, ACOT10, ADAM4, ADAR, ADGRF4, AI607873, AJUBA, ANGPTL2, ANK1, AP1S1, APCDD1, APOL9B, ARAP2,
ARHGAP19, ARPC5L, ARRDC3, ATG3, ATP5F1E, ATP6V1B2, BST2, BTBD10, BYSL, CCDC25, CCK, CCL5, CCNJ, CDSN, CEMIP2, CENPW, CFTR, CGAS, CHST11, CLCF1, CLDN1, CMTR1, COL12A1, CPNE2, CRTAP,
CSF1, CTLA2A, CXCL10, CYLD, CYP1B1, CYP2D11, DBR1, DDX24, DDX60, DENND1A, DEPDC7, DLG5, DLX2, DNAJC13, DNM3OS, DOCK8, DOK1, DSCC1, DTX3L, ECHDC1, ECM1, EFNA5, EFNB2, EID3, EIF2AK2,
ELFN1, ELMOD1, ELMOD2, ENDOD1, ERAP1, ESD, EXOSC2, FAM110C, FAM13B, FEZ2, FMN1, FOLH1, FRMD4A, GADD45G, GALC, GBP11, GBP2, GBP3, GBP7, GCNT3, GET1, GGCT, GJB4, GLCCI1, GM14005,
GM16039, GM22, GM4841, GM4937, GM4951, GM5622, GPCPD1, GPRASP2, GTF2H1, GTSF1, HAVCR2, HELZ2, HERC6, HEXA, HIP1, HMOX1, ID1, ID3, IFFO2, IFI202B, IFI203, IFI44, IFIT1, IFITM3, IGSF11,
IIGP1, IIGP1B, INHBA, INIP, IRF7, IRF9, IRGM, IRGM2, ISG15, ITGA5, KALRN, KANK4, KIFC3, KIRREL1, KLK1B8, KLRA4, KRT6A, KRTAP31-2, LATS2, LBR, LCE1A2, LFNG, LGALS3BP, LGR6, LIMD1,
LIPO1, LOC100505155, LRRC8D, LTV1, MAF, MALAT1, MAP2K3, MCUR1, MED28, MGP, MIMS2, MINDY3, MIR100, MIR15B, MIR186, MIR28A, MIR505, MIR694, MLF1, MNDA, MRGPRA9, MRPL20, MRPL36, MRPL46, MRPS26,
MRPS28, MRTFA, MTMR10, MUP4, MX1, MX2, MYC, MYOCD, NAA20, NDUFAF4, NECTIN1, NIPAL1, NUAK1, NUBP2, OAS1A, OAS1B, OAS2, OAS3, OASL, OASL2, OLFR1076, OLFR1297, OLFR1459, OLFR1494, OLFR725,
OLFR727, ORM1, P4HA3, PADI1, PADI2, PARP14, PCDH1, PDK4, PFKFB2, PHF11A, PHF11D, PHLDB2, PIK3R6, PIM1, PLAC8, PLEC, PLPP3, PLSCR2, PMM2, PMP2, POLQ, PPBP, PRKG2, PSME2B, PSTPIP2,
PTGS2, PTPN21, RAB27B, RASSF8, RDH10, RELT, RFLNB, RGS20, RIGI, RMDN2, RNF213, RPS6KA4, RSAD2, RTN4IP1, RTP4, S100A7A, SAMD9L, SBSN, SCARB2, SCARNA13, SELL, SEMA5A, SERPINB9E, SETDB2, SLC15A3,
SLC20A1, SMAD6, SMAD7, SNORA73A, SNORA73B, SNORA75, SNORD38A, SORBS1, SP100, SPINK8, SPO11, STAT1, STXBP1, SULF2, SYT13, TAP1, TARBP2, TDRD7, TEX24, TGFBRAP1, TIGIT, TIMM10, TIMP1, TMEM171, TNFRSF23,
TNNT2, TOMM5, TOR1AIP1, TOR3A, TRIM21, TRIM25, TRIM26, TRIM30A, TRIM44, TRIP11, TRMT61A, TUBA3B, TXNRD1, UBE3D, USP12, USP16, USP18, VAULTRC5, VDR, VMN2R79, VPS37B, WFDC12, XAF1, XDH, ZC3H13,
ZDHHC23, ZFP69, ZFP821, ZNFX1

Down-regulated or lower (296):
1700008I05RIK, 1700031F05RIK, 1810011O10RIK, 3110057O12RIK, 8430408G22RIK, ABCD1, ACAA2, ACOT2, ACP6, ACSF2, ADAMTS9, ADH7, ADHFE1, AGPAT4, AGTR1, ALDH1A7, ALDOC, ANGPTL7, ANTXR1, APH1A, APOF, ARFGAP3, ARG1, ARHGAP18, ARHGAP29,
ARL10, ARRB1, ASL, ATF3, ATG13, AUH, B4GALT3, B9D1, BBS4, BBS9, BCAT2, BHLHA15, BMF, BNIP3, BNIP3L, BPIFA5, BTG2, C1RB, C730037M02RIK, CALCOCO1, CAPN5, CATSPERD, CAVIN3, CBS, CCNG2,
CCPG1, CDC14B, CDC42EP5, CDKN1A, CDON, CEACAM1, CENPT, CHAC1, CHRDL2, CIART, CLDN10, CLDN9, CLYBL, CMBL, COG5, CREBRF, CTXN1, CXCL15, CYP27A1, CYP2B10, CYP2S1, CYP39A1, D730001G18RIK, DAPP1, DCPS,
DDIT4, DGKA, DHRS7, DHTKD1, DNAJB9, DNAJC22, DOP1B, DPF1, DPYSL5, DRAM2, DYRK1B, EDA2R, EFNA3, EGR1, EGR2, ELMO1, EML2, ENTPD3, EPN3, ERBB3, ERO1A, FAH, FAM117B, FAM13A, FBXL20,
FCGRT, FDPS, FFAR4, FMO1, GBE1, GDPD3, GLIPR2, GM12888, GM15085, GM4983, GM6194, GM9513, GNG2, GOLPH3L, GPT2, GRHPR, GSTA4, GSTM1, GSTM5, GSTM7, GSTT3, H1-0, H2AC6, HBA-A1, HERPUD1,
HEXIM2, HIF3A, I830012O16RIK, IDH1, IDS, IFIT2, IFIT3, IGFBP5, IGHM, IL33R, INMT, INPP5J, INSIG1, JARID2, JMY, JUN, JUP, KCNE3, KCNIP3, KCTD17, KDM7A, KLF15, KLHL24, KRT4, KRT7,
KYAT3, LAMB1, LBH, LCN2, LGI3, LPIN1, LRG1, MAF1, MAGT1, MAP3K14, MAPK1IP1, MBLAC2, MCCC2, MCEE, MED27, METTL27, METTL7A3, MIR26A-2, MIR669A-2, MME, MPST, MR1, MSRB2, NADK2, NARF,
NBR1, NCK2, NDRG2, NECTIN2, NEDD9, NFKBIA, NICN1, NNMT, NR4A2, NT5E, NUCB2, NUPR1, OGN, OLFR517, OLFR901, OLFR920, ORAI3, PCK2, PCMTD2, PCOLCE, PCX, PDCD4, PDK1, PDK2, PFKM,
PFKP, PGM2, PHF21A, PIM3, PJVK, PKP2, PLAG1, PLCD1, PLIN3, PLOD2, PNRC1, PNRC2, POF1B, PPP1R1B, PRKAR2B, PROKR1, PRSS8, PRXL2C, PTGES, PTGS1, PXMP4, PYCR1, PYM1, RAB27A, RAB39B,
RAB3IL1, RASD1, RASSF4, RBL2, RBM47, REEP6, RGS11, RGS2, RNF5, ROPN1L, RORA, RORC, RPS19, RRAS, S1PR2, SCD, SCP2, SDF2L1, SELENBP1, SELENBP2, SERINC5, SESN1, SESN3, SFT2D2, SFXN3,
SGCB, SGTB, SIAE, SLC15A2, SLC17A5, SLC2A5, SLC6A9, SMIM14, SMTNL2, SNORD35A, SNTB1, SORBS3, SOX4, SQSTM1, ST18, STAT5A, STX5, TCP11L2, TMED9, TMEM176A, TMEM176B, TMEM223, TMEM45B, TPH1, TPMT,
TRERF1, TRP53INP1, TSPAN1, TUBB2B, TXNIP, USP2, VAT1, VEGFA, WDR54, XBP1, YPEL2, YPEL3, ZCCHC24, ZFP358, ZFP36L1, ZFP395, ZFP608, ZFYVE1, ZNF25, ZNF260, ZNF750
